Gene list: VMP1
Species: Homo sapiens
Database: Harmonizome dataset CM4AI KOLF21J CRISPRi Gene Perturbation Atlas
Description: vacuole membrane protein 1.  (NCBI Entrez Gene Database, 81671)
Set type: gene perturbation
Association: gene-gene perturbation associations by differential expression of gene A following perturbation of gene B
Measurement: gene expression by RNA-seq

Increased expression (60):
PABIR3 BNIP1 SLC9B2 APBA1 ERICH5 CNGA4 STAC2 CDK15 CR1 ZNF324 CCDC194 SLC16A6 GPR155 CCDC163 TMEM35A BTN3A2 SPSB1 CFAP251 ALX3 SCYL3 PARS2 KIAA1614 FMO5 SYT13 BRF2
DENND6B CLCN4 MAP6 BANK1 DNAH17 KLRB1 ZNF624 VHL EFHD2 ZEB1 LPAR6 DNAJB2 TDRD1 WNT9A GLRA1 TTF1 RASL11B MAT1A DROSHA IFT140 SEPTIN2 ARMC8 ARHGAP19 JAK3 ZNF182
KLHL21 ZNF646 TASOR2 PSIP1 CPTP ZNF277 MRPL30 ZDHHC17 RAD23B HEXD

Decreased expression (59):
POU5F1B USHBP1 BCL10 TRMT1 TRIM56 SRSF12 FASTKD5 CDK17 RAD9A VPS28 ZPR1 ARMC7 CTDP1 SMCR8 CELF4 FER1L5 TRIM66 FAM217A PPP1R16B SLC67A2 SNRNP35 RTKN RGS3 PLOD2 PODXL2
LACTB LRRC37A2 WDR83 CLEC2D ZBTB3 TPK1 CYB5D1 DET1 SLC4A7 BIVM JRK CADM2 MINK1 RASA3 NUDT22 SMIM3 MRPL15 DDB2 PRRT2 PIM1 SASH1 XYLT1 LENG8 ETF1 MRPL10
SEMA3A NBEAL2 SPICP3 EIF4EBP2 DUSP12 GABARAP IGFBPL1 SETD6 PHOSPHO2-KLHL23
